# CPC012 PC3 24H-BRD-K68202742 (trichostatin a)-10.0

Organism: Homo sapiens
Source: Enrichr library LINCS L1000 Chem Pert
Set type: genes differentially expressed after treatment with a drug or compound
Resource: https://clue.io/

Up-regulated or higher (122):
NUSAP1 TCP11L1 NOX4 TMEM230 ECEL1 DSG2 ITGA10 LAP3 DYRK2 ASB4 GHR APMAP NSUN6 NEU2 PDE3B P2RX5 EDA MSX1 ZNF814 ATP6V0A2 ARID1A LASP1 ARHGAP28 CCND2 CMPK1
CD58 ATXN10 MTMR7 MAP2K2 MLF1 GADD45A SPP1 CA12 SLC27A3 NBR1 CPNE6 EPS15 POU5F1P4 MIIP PMEPA1 FOXC2 PNP LHFPL6 WWC2 CPNE3 DTX2 CALU KCTD14 CACNA1D HIGD1B
CLDN18 KIF18B PTK2B UGGT1 EDDM3B KCND2 CYP2R1 ZNF816 A4GALT PIN1P1 TGM2 ZNF355P ANKMY1 DR1 GSC2 AKAP8L PLCE1 HUS1 NCR3 CCKBR ATXN2L TMEM97 ERBB3 L1CAM CHRDL1
CDK13 MT1G DSTNP2 VCAM1 ATP2B1 MRPS12 PBX1 SRCAP ESR1 ZNF813 ADIPOR1 ETV2 RENBP MELK TAF1A SMC1A NAXD CDK10 SLC5A6 LHCGR CMAS APOE MEIS3P1 NPAS2 PLPBP
MCTP1 HLA-DRA FBXL12 CORO1A GRK6 ITGB4 RASA1 NFKB2 BHMT2 BCL7C COPS7B PAGR1 EPOR GNAQ ZNF586 MYNN RPAIN RANBP9 ANGEL2 TCP10L3 TMEM184B SLC2A6

Down-regulated or lower (154):
AASDHPPT, ABCA2, ABHD6, ACSBG1, ACTB, ACTR5, ADD3, AIMP2, AKT3, ALG12, ALOX5AP, ALX3, AMACR, AMIGO2, AOX1, AP1M2, AP2S1, AP3S2, APAF1, AQP1, ARHGAP25, ARID4B, ARMC8, ASB1, ASMT,
ATP6V0A4, ATP6V1D, AURKA, BHLHE40, BICD2, BLCAP, BMP1, BMP5, BMP7, BOP1, C2CD2, CACNB1, CADM4, CALML3, CALML4, CAMK2G, CAPRIN1, CCDC85B, CCL19, CCL5, CCNP, CD209, CD47, CD86, CDC14B,
CDK5RAP3, CDKL5, CDV3, CEACAM5, CENPA, CENPE, CES3, CHAT, CHIC2, CLCN3, CLEC4M, CPNE6, CROCCP3, CTAG2, DAXX, DBP, DCK, DDX18, DDX3X, DDX46, DEGS1, DENR, DICER1, DKK3, DLEC1,
DMAC2L, DOK2, DTNB, DUSP3, DYNC2LI1, EED, EFNA4, EHMT1, ELF4, FAM13A, FAM149A, FAM216A, FAM222B, FBLN2, FBXO11, FGFR2, FHL1, FLRT2, FZD1, GAPDH, GFI1B, GGA1, GH1, GK, GMIP,
GPATCH1, GPR161, GPR25, GRK3, GTPBP4, H3C8, HLA-DMA, HNRNPH3, HOOK1, HR44, IKBKB, JMJD6, KNL1, KPLCE, KYAT3, LINC00574, LINC00652, LINC01565, LYRM1, MACF1, MAPKAPK2, METRN, MYBL2, MYL9, NALF2,
NCK2, NELFB, NIPSNAP1, NUP133, NUS1P3, OXCT1, PPAN, PRKAR1B, PSG6, PSME2, RAB21, RECK, RFX5, RITA1, SATB1, SH3BP5, SLC25A46, SRC, STAT5B, TCERG1, TIMM17B, TMCO1, TOP2A, TPD52L2, UBE3B,
UGDH, UTP25, VPS72, ZC2HC1C
